# Riluzole hydrochloride_LOX-IMVI

Organism: Homo sapiens
Source: Harmonizome dataset Tahoe Therapeutics Tahoe 100M Perturbation Atlas
Set type: drug perturbation
Association: gene-drug perturbation associations by differential expression of gene following drug perturbation
Measurement: gene expression by RNA-seq

Riluzole hydrochloride perturbation in LOX-IMVI cell line (Tahoe Therapeutics)

Increased expression (100):
ACTG1, EEF2, CD44, LOC112694756, SAMD4A, HIVEP2, SMAD3, HNRNPA1, MYH9, MARCHF4, MPRIP, RPL37A, MAP4K4, HSPA8, NONO, EXT1, VIM, FLNA, MICAL2, ITGA3, PLEC, KMT2D, RPL3, LDHA, ACTN1,
NIBAN2, MSN, DCBLD2, HMGA2, HSP90AA1, ITGA6, RPLP0, NDRG1, NEDD4L, CD59, TPT1, BCAR3, EFNB2, TRIO, FRMD6, CPNE1, SHB, SRRM2, TUBA1B, EEF1A1, NCOR2, TEAD1, RPL7A, MAML2, RPL35A,
RPS12, TPM4, ZC3HAV1, SERPINE1, HEG1, HLA-B, RPS8, NAV1, PHLDA1, RPS23, FOSL1, NUMA1, DBN1, RPL15, ARID1B, CTBP2, SIPA1L3, EEF1G, RPS29, YBX1, RACK1, SLC2A1, RPS17, LOC102724023, KPNB1,
RPL28, TRAPPC9, RPL11, MOK, GCNT1, IGFBP3, TNIP1, GNPDA1, SPTBN2, XRCC5, WNK1, CALM1, CAP1, RPL30, MED15, PCDH11X, IGF2BP2, RPS10, CALR, CALD1, SORCS2, RPS13, RPL7, AGO2, ACTN4

Decreased expression (100):
- GAPDH (glyceraldehyde-3-phosphate dehydrogenase)
- SLC8A1 (solute carrier family 8 member A1)
- AKAP12 (A-kinase anchoring protein 12)
- MMP12 (matrix metallopeptidase 12)
- PRKG1 (protein kinase cGMP-dependent 1)
- LSAMP (limbic system associated membrane protein)
- EFNA5 (ephrin A5)
- GPC6 (glypican 6)
- AHNAK (AHNAK nucleoprotein)
- PHACTR1 (phosphatase and actin regulator 1)
- DTNA (dystrobrevin alpha)
- ADAMTS6 (ADAM metallopeptidase with thrombospondin type 1 motif 6)
- PTK2 (protein tyrosine kinase 2)
- HSPA5 (heat shock protein family A (Hsp70) member 5)
- RBMS3 (RNA binding motif single stranded interacting protein 3)
- APBB2 (amyloid beta precursor protein binding family B member 2)
- ERO1A (endoplasmic reticulum oxidoreductase 1 alpha)
- PTPRD (protein tyrosine phosphatase receptor type D)
- HSP90B1 (heat shock protein 90 beta family member 1)
- CD109 (CD109 molecule)
- ZNF292 (zinc finger protein 292)
- SBF2 (SET binding factor 2)
- ZNF804A (zinc finger protein 804A)
- LIMCH1 (LIM and calponin homology domains 1)
- PLEKHA5 (pleckstrin homology domain containing A5)
- CDH13 (cadherin 13)
- MBD5 (methyl-CpG binding domain protein 5)
- EPB41L2 (erythrocyte membrane protein band 4.1 like 2)
- HSP90AB1 (heat shock protein 90 alpha family class B member 1)
- ASPH (aspartate beta-hydroxylase)
- ITGB1 (integrin subunit beta 1)
- FNDC3B (fibronectin type III domain containing 3B)
- RBM39 (RNA binding motif protein 39)
- FN1 (fibronectin 1)
- WSB1 (WD repeat and SOCS box containing 1)
- ZMYM2 (zinc finger MYM-type containing 2)
- H1-0 (H1.0 linker histone)
- UBC (ubiquitin C)
- UBR5 (ubiquitin protein ligase E3 component n-recognin 5)
- PDE4D (phosphodiesterase 4D)
- P4HA1 (prolyl 4-hydroxylase subunit alpha 1)
- PTCHD4 (patched domain containing 4)
- ZEB1 (zinc finger E-box binding homeobox 1)
- NF1 (neurofibromin 1)
- TMSB10 (thymosin beta 10)
- EIF4A1 (eukaryotic translation initiation factor 4A1)
- JMJD1C (jumonji domain containing 1C)
- CDK17 (cyclin dependent kinase 17)
- TAS2R14 (taste 2 receptor member 14)
- ELL2 (elongation factor for RNA polymerase II 2)
- PHF3 (PHD finger protein 3)
- GBE1 (1,4-alpha-glucan branching enzyme 1)
- AP3B1 (adaptor related protein complex 3 subunit beta 1)
- GLS2 (glutaminase 2)
- NPM1 (nucleophosmin 1)
- NAMPT (nicotinamide phosphoribosyltransferase)
- ERRFI1 (ERBB receptor feedback inhibitor 1)
- ALCAM (activated leukocyte cell adhesion molecule)
- KDM3A (lysine demethylase 3A)
- SCD (stearoyl-CoA desaturase)
- FMNL2 (formin like 2)
- RPL23 (ribosomal protein L23)
- NBAS (NBAS subunit of NRZ tethering complex)
- TAF1D (TATA-box binding protein associated factor, RNA polymerase I subunit D)
- TANC2 (tetratricopeptide repeat, ankyrin repeat and coiled-coil containing 2)
- PNISR (PNN interacting serine and arginine rich protein)
- CTNNA1 (catenin alpha 1)
- RAI14 (retinoic acid induced 14)
- KIAA1217 (KIAA1217)
- NUP58 (nucleoporin 58)
- CDK14 (cyclin dependent kinase 14)
- ARID4B (AT-rich interaction domain 4B)
- OSBPL8 (oxysterol binding protein like 8)
- SPAG9 (sperm associated antigen 9)
- CNOT2 (CCR4-NOT transcription complex subunit 2)
- PAN3 (poly(A) specific ribonuclease subunit PAN3)
- ADAM9 (ADAM metallopeptidase domain 9)
- EIF4G3 (eukaryotic translation initiation factor 4 gamma 3)
- WAC (WW domain containing adaptor with coiled-coil)
- SEPTIN7 (septin 7)
- BRWD1 (bromodomain and WD repeat domain containing 1)
- PBX3 (PBX homeobox 3)
- PLOD2 (procollagen-lysine,2-oxoglutarate 5-dioxygenase 2)
- KCNMA1 (potassium calcium-activated channel subfamily M alpha 1)
- SRGAP1 (SLIT-ROBO Rho GTPase activating protein 1)
- SAMD3 (sterile alpha motif domain containing 3)
- PRELID2 (PRELI domain containing 2)
- PARD3 (par-3 family cell polarity regulator)
- GOLGA4 (golgin A4)
- MYOF (myoferlin)
- MAP4 (microtubule associated protein 4)
- BIRC6 (baculoviral IAP repeat containing 6)
- CFAP20DC (CFAP20 domain containing)
- SMURF2 (SMAD specific E3 ubiquitin protein ligase 2)
- JARID2 (jumonji and AT-rich interaction domain containing 2)
- CANX (calnexin)
- ANXA2 (annexin A2)
- ARHGAP18 (Rho GTPase activating protein 18)
- FGD6 (FYVE, RhoGEF and PH domain containing 6)
- LIMS1 (LIM zinc finger domain containing 1)
